Organism: Homo sapiens
Source: Harmonizome dataset LINCS L1000 CMAP Signatures of Differentially Expressed Genes for Small Molecules
Set type: small molecule perturbation
Association: gene-small molecule associations by differential expression of gene following small molecule perturbation
Measurement: gene expression by L1000 assay

Increased expression (28):
1060P11.3 AMIGO2 C3 CD40 CYBA FZD7 HERPUD1 HMGCS1 HS3ST1 HSP90B1 IGF2BP3 KIT KRT18 NNMT NUCB2 NUP210 PDLIM5 PTGIS SERPINA1 SFN SLC11A2 SLC35B1 SPAG4 SPINT2 TGFA
TNFSF10 WFDC2 XIST

Decreased expression (44):
APOBEC3B, BIRC5, CDC20, CEBPA, CHI3L1, CLC, DDX3Y, DUSP4, EIF2S3, FABP4, FABP5, FAM171A1, GLIPR1, GSTT1, HEPH, HES1, HMGB2, HSD11B2, IL13RA2, IMPA2, KLF5, LMNB1, LPL, LRRC41, MAP4K4,
MELK, MPO, MTERF3, ODC1, PIK3C2B, PLBD1, PRKCB, RANBP1, RHOBTB3, RRS1, S100P, SELENBP1, SLC26A3, SLC5A3, TMEM158, TOP2A, TYMS, UBE2C, YWHAZ

Gene list: BRD-A10420615_-666_ASC_24.0_h_10.0_um
